Organism: Homo sapiens
Source: Enrichr library LINCS L1000 Chem Pert
Set type: genes differentially expressed after treatment with a drug or compound
Resource: https://clue.io/

Up-regulated or higher (48):
LOXL1, ARHGAP35, ALDH3A2, ERLIN1, ANXA2P2, DLGAP1, CEP104, ZNF10, PRY, SNHG20, PWP1, ECD, LDLRAP1, FAM149B1, KAT7, PRR5, PRC1, HOMER2, LAP3, DICER1, NREP, SYNGR3, RITA1, ALG12, KHDRBS3,
ANGPT2, TBC1D1, PTK2B, JPT2, HSPH1, HHLA1, SH3BP5, CTSS, KCNA2, HSP90B1, WASHC4, GYG2, BSPRY, CTBP2, ZNF586, ISYNA1, ATP6V1E1, IGHM, CDHR1, CCND2, C6orf62, ARL6IP1, UBQLN2

Down-regulated or lower (33):
- ALDH9A1 (aldehyde dehydrogenase 9 family member A1)
- ALDOA (aldolase, fructose-bisphosphate A)
- ALDOC (aldolase, fructose-bisphosphate C)
- ARID5B (AT-rich interaction domain 5B)
- BCL6 (BCL6 transcription repressor)
- CCDC33 (coiled-coil domain containing 33)
- CCDC40 (coiled-coil domain 40 molecular ruler complex subunit)
- CCHCR1 (coiled-coil alpha-helical rod protein 1)
- CD3G (CD3 gamma subunit of T-cell receptor complex)
- CD4 (CD4 molecule)
- CLEC1B (C-type lectin domain family 1 member B)
- CNOT4 (CCR4-NOT transcription complex subunit 4)
- COPB2 (coat protein complex I subunit beta 2)
- CTSD (cathepsin D)
- DNAH6 (dynein axonemal heavy chain 6)
- DPY19L2P2 (DPY19L2 pseudogene 2)
- DSP (desmoplakin)
- FCER2 (Fc epsilon receptor II)
- GAPDH (glyceraldehyde-3-phosphate dehydrogenase)
- GNPAT (glyceronephosphate O-acyltransferase)
- GPD2 (glycerol-3-phosphate dehydrogenase 2)
- GPR161 (G protein-coupled receptor 161)
- GRB10 (growth factor receptor bound protein 10)
- LMO4 (LIM domain only 4)
- LSR (lipolysis stimulated lipoprotein receptor)
- MYL9 (myosin light chain 9)
- PGRMC1 (progesterone receptor membrane component 1)
- SPAG7 (sperm associated antigen 7)
- TBPL1 (TATA-box binding protein like 1)
- TMCO1 (transmembrane and coiled-coil domains 1)
- TMEM97 (transmembrane protein 97)
- TRAPPC6A (trafficking protein particle complex subunit 6A)
- UGGT1 (UDP-glucose glycoprotein glucosyltransferase 1)

Gene set: CPC012 MCF7 6H-BRD-A43155244-10.0
